# BRD-K40175214_torin-1_HS578T_3_h_1.11_um

Organism: Homo sapiens
Source: Harmonizome dataset LINCS L1000 CMAP Signatures of Differentially Expressed Genes for Small Molecules
Set type: small molecule perturbation
Association: gene-small molecule associations by differential expression of gene following small molecule perturbation
Measurement: gene expression by L1000 assay

Increased expression (57):
ARID5B, BMP2, CBLB, CCL20, CCN2, CCNG1, CDH11, CEMIP, DDX3Y, DHRS2, DSP, DUSP6, FAM13A, FCGBP, FGFR1, FOSB, FOXO1, FST, FZD7, GADD45A, GADD45B, GPM6B, JMJD1C, KCTD12, KDM3A,
KIF5C, KLF5, KLF6, KLHL21, LGR5, LPAR6, MAFF, MYC, NAV2, NEFL, NPC1, OXTR, PDGFRA, PLAT, PPARG, PRKCA, PTN, RPL22, SCUBE2, SELE, SEMA3C, SNHG32, SOX4, SRPX, STX1A,
SULT1C2, TFF1, TFPI, TGIF1, TM4SF1, TNFRSF10B, ZNF586

Decreased expression (39):
- SCNN1A (sodium channel epithelial 1 subunit alpha)
- SLC27A2 (solute carrier family 27 member 2)
- EPHX1 (epoxide hydrolase 1)
- LCN2 (lipocalin 2)
- HHEX (hematopoietically expressed homeobox)
- LAMA3 (laminin subunit alpha 3)
- MAT2A (methionine adenosyltransferase 2A)
- ALDH1A1 (aldehyde dehydrogenase 1 family member A1)
- PDZK1IP1 (PDZK1 interacting protein 1)
- FHL1 (four and a half LIM domains 1)
- SERPINA1 (serpin family A member 1)
- DDIT4 (DNA damage inducible transcript 4)
- ASS1 (argininosuccinate synthase 1)
- CP (ceruloplasmin)
- CD24 (CD24 molecule)
- ARHGDIB (Rho GDP dissociation inhibitor beta)
- HSPA2 (heat shock protein family A (Hsp70) member 2)
- CXCL9 (C-X-C motif chemokine ligand 9)
- H2BC12L (H2B clustered histone 12 like)
- XIST (X inactive specific transcript)
- PI3 (peptidase inhibitor 3)
- FKBP4 (FKBP prolyl isomerase 4)
- TMSB15A (thymosin beta 15A)
- COL4A5 (collagen type IV alpha 5 chain)
- HSD17B6 (hydroxysteroid 17-beta dehydrogenase 6)
- HSPA1A (heat shock protein family A (Hsp70) member 1A)
- H1-2 (H1.2 linker histone, cluster member)
- PPIF (peptidylprolyl isomerase F)
- GPRC5A (G protein-coupled receptor class C group 5 member A)
- CXCL10 (C-X-C motif chemokine ligand 10)
- GSTA1 (glutathione S-transferase alpha 1)
- CFB (complement factor B)
- GLUL (glutamate-ammonia ligase)
- S100A8 (S100 calcium binding protein A8)
- CHAC1 (ChaC glutathione specific gamma-glutamylcyclotransferase 1)
- CEACAM6 (CEA cell adhesion molecule 6)
- 1060P11.3
- C1S (complement C1s)
- DHCR24 (24-dehydrocholesterol reductase)
